AA-10-VR76_0.1uM
Homo sapiens, Harmonizome dataset NIBR DRUG-seq U2OS MoA Box Gene Expression Profiles

Dose=0.1uM, Hexachlorophene, Autotaxin) Inhibitors;Large Conductance K(Ca) 1.1 (BK, maxi K+) Channel Activators;Ectonucleotide Pyrophosphatase/Phosphodiesterase 2 (ENPP2 targeting ENPP2, SDHD (Novartis, 3598)

Link: https://pubchem.ncbi.nlm.nih.gov/compound/3598
Set type: drug perturbation
Association: gene-drug perturbation associations by differential expression of gene following drug perturbation
Measurement: gene expression by RNA-seq

Decreased expression (1):
RPL3
